Compound: amitriptyline
Species: Homo sapiens
Database: DSigDB
Evidence: expression signature from Connectivity Map microarrays

Down in HL60 cells (19):
- AK2 (adenylate kinase 2)
- AKAP11 (A-kinase anchoring protein 11)
- ATM (ATM serine/threonine kinase)
- CFLAR (CASP8 and FADD like apoptosis regulator)
- GINS4 (GINS complex subunit 4)
- GNL3L (G protein nucleolar 3 like)
- GUSBP3 (GUSB pseudogene 3)
- GUSBP9 (GUSB pseudogene 9)
- LOC100653061
- LRRC37A3 (leucine rich repeat containing 37 member A3)
- MED18 (mediator complex subunit 18)
- NFATC3 (nuclear factor of activated T cells 3)
- PCNX1 (pecanex 1)
- RNF125 (ring finger protein 125)
- RNGTT (RNA guanylyltransferase and 5'-phosphatase)
- SH2D3C (SH2 domain containing 3C)
- SKIL (SKI like proto-oncogene)
- TRMT2B (tRNA methyltransferase 2B)
- ZNF652 (zinc finger protein 652)

Up in HL60 cells (3):
- PBX2 (PBX homeobox 2)
- STK16 (serine/threonine kinase 16)
- APP (amyloid beta precursor protein)

Down in MCF7 cells (1):
ZNF652

Up in MCF7 cells (6):
ATF3, CCNG2, EGR1, HMGCS1, MAFF, STK16

Up in PC3 cells (7):
- HSPA5 (heat shock protein family A (Hsp70) member 5)
- CXCL8 (C-X-C motif chemokine ligand 8)
- SDF2L1 (stromal cell derived factor 2 like 1)
- HERPUD1 (homocysteine inducible ER protein with ubiquitin like domain 1)
- TMEM50B (transmembrane protein 50B)
- TNFAIP3 (TNF alpha induced protein 3)
- DUSP5 (dual specificity phosphatase 5)
